SB-200646
Homo sapiens, Enrichr library LINCS L1000 Chem Pert Consensus Sigs

Set type: genes differentially expressed after treatment with a drug or compound
Resource: https://maayanlab.cloud/sigcom-lincs/#/Download

Up-regulated or higher (239):
GTSE1, AP2M1, LGALS4, JOSD1, SAMSN1, UCP2, ACO2, CD96, COL4A2, HOXC10, STOML2, PDE4B, COMP, CDC25B, CYTIP, RSAD1, CHI3L1, PDE4D, FLNB, WWTR1, RARRES1, TAF9B, SLC26A2, CHST15, IMPDH2,
IFRD2, RGCC, KIF20A, ALDH2, TPK1, TFF1, CHGB, HSPA8, HSPA9, PLIN2, AEBP1, SLC3A1, PPOX, MAMLD1, BTG1, SDC2, RNASET2, VTCN1, MAF, YTHDF1, NES, TARP, ATP11B, VNN1, CD38,
EGLN3, PRKCA, ALCAM, LDAH, CD163, DCXR, HLA-DQA1, CEACAM8, NDUFV1, CA2, PPP1R14B, COL8A1, VCAM1, ITPKB, GPD1L, DPYSL3, GIMAP6, NDRG1, ILF2, SYNPO, ADARB1, MELK, MAOB, GIMAP4, GAL,
CXCL13, RARRES2, SLC39A8, PLK1, ST6GALNAC5, HLA-DPA1, PLAAT4, FCGBP, TMSB15A, ATP8A1, ZNF586, GSTM3, RRM2, TENT4A, MGP, MRPS16, CPE, SLC38A1, KRT7, SORL1, NVL, RHOB, PPP1R13B, MYH9, NBL1,
HCLS1, IL13RA2, ARG2, POU4F1, KRT19, MDK, NUSAP1, WT1, DENND1B, SLAMF7, IGFBP1, CD72, SCGB2A2, ARHGEF18, FLT3, GPR65, SPOCK2, TMEM106C, HPCAL1, PNOC, SPATA20, ALDH1A2, TAX1BP3, SLC18A2, CSGALNACT1,
RPS6KA1, ASPM, APLP2, BOP1, GPX3, MYL9, C1QB, TCAF1, ITGA6, DCAF10, ITPR2, RNASE6, SYNM, ABCB1, RAB21, COLEC12, OPN3, DLD, HLA-DPB1, PACSIN2, AURKB, PNKP, TM4SF20, TTLL12, GLIPR1,
ACSM3, ARHGEF10, TGM2, RNF144A, WWC1, CLEC2B, TMEM158, CADM1, NRCAM, NMU, CNN3, MARCKSL1, JPT1, IDO1, ADIRF, POLG2, NELL2, KYNU, GZMK, AZGP1, GPR18, LUZP1, PMEPA1, CBX5, INHBB,
RAB8A, TMPRSS3, EPHX2, DEFA5, GBP2, TGFB3, A2M, SLC2A5, SHB, LMAN1, P2RX5, ABLIM1, CXCL5, PROM1, CCN2, TRIB2, CHMP4A, BANK1, MCOLN1, IGFBP4, SMYD3, LAMB1, PLXNB2, CORO1A, CHI3L2,
SLC39A4, PPP3CA, CDKN2C, GUCY1A1, VWF, CCT3, SKAP2, VDAC1, PPP1R16B, ZEB1, FADD, CLEC5A, C1QA, MAP7, SOX9, POLD2, PIP, HMG20B, GPNMB, CYFIP2, TBC1D16, ADCY9, ACTN1, TPD52, IQGAP2,
CXADR, CPT1A, BTK, FABP5, SPINT2, SAC3D1, TFPI2, CXCL9, BACH2, HLA-DMB, ZBTB10, CD8A, MRPL12, NDC80

Down-regulated or lower (248):
IFIT3, GRIA2, KLHL2, RNF125, HSPA1A, GSDME, IGF2BP3, EFEMP1, UPK1A, SLC35D2, MSX1, CEACAM6, ECM1, ARMCX3, BAZ1A, FIS1, ITM2A, IFITM1, CXCL8, LMO2, CASP2, NRN1, DST, BEX1, LYN,
PTX3, SFTPB, TEX10, POLR1D, LHFPL6, NRIP3, DKK3, CPB1, NPC1, XRCC2, HAPLN1, COL5A2, NRGN, NID1, SQLE, KRT13, ARHGEF6, RANBP9, TRIM22, IFITM3, SFTPD, GDF15, ELK3, ADH1B, AKR1C1,
CD99, DKK1, RPS27L, LRRC17, S100A8, SPRR3, ADCY1, UBE2E1, EMP1, FPGS, GULP1, SCD5, DDIT4, UBE2E3, IFITM2, KLF4, FSD1, LARP6, PPL, SCGB2A1, CSRP1, KDSR, MYL12A, RGS20, AKR1C2,
IL1RN, CEACAM5, MKNK2, KRT10, ADM, RGS4, GNAS, ZMYM2, P4HTM, PIR, ZFAND5, VCAN, OXA1L, ORC6, STC2, LGR5, ZNF160, FBN2, CTSE, GYG2, TLE5, ATP8B1, PPP1R15A, PTPRE, WNT5A,
HNRNPK, MTCL1, SPINK5, TNFAIP2, TXNDC9, F3, DNAJB9, PHF11, DCN, ATG3, DDIT3, SLC25A14, IER5, MTHFD2, ZNF721, GAD1, SPRR1B, TSC22D3, UQCR11, CRIP1, CSTA, PDCD10, LUM, MT1HL1, DCPH1,
CST3, KRT15, TCEAL9, CLDN4, PAMR1, IL6, MAPK6, LY96, MUC4, SYBU, ME1, PLAUR, MT1X, HSPA6, NCK1, SPARC, SERPINB1, KRT6A, S100A9, SPINK1, ADIPOQ, HERC6, FXYD3, S100A2, CES1,
ADD3, EYA2, MECOM, SVEP1, MAFB, TWIST1, UBE2A, COL4A5, DDX21, MOXD1, RRS1, PHLDA2, STK39, PPARG, GPR87, MEOX2, MFAP4, MT1G, MT2A, STK10, INSIG1, HNRNPH1, IFI6, PRR11, HBB,
MT1E, IFI44L, SSPN, TMBIM1, F13A1, GPRC5A, NMRK1, IFIT1, TKT, TJP2, TLK2, ADAP1, IKBKG, NPY1R, ASPN, MT1H, CPA2, MEIS1, MSMO1, TRIM16, NQO1, TNFSF10, NSDHL, PTPN13, WFDC2,
GTF2H3, MARCKS, ENTPD3, SCNN1A, NAMPT, SERPINB2, ISG15, CYB5A, OAS1, APOBEC3A, HOPX, SFTPC, RPS17, SEM1, CDH2, FGFR3, WLS, UNC50, PTGES, TMEM41B, NPIPB3, DNAJB1, TACSTD2, SERPINA1, MYO6,
BPIFA1, BPHL, GRB7, ZIC1, TRIM32, OPHN1, FADS1, DIP2A, CHAC1, HMGCR, SSR4, CLDND1, EREG, SPTLC1, ACSL1, TMEM97, LRIG1, FGF9, ELF1, SFTPA2, PHLDA3, HSD17B7, MPO
